Gene set: Ets1 Acts Inhibiting Growth-Related GSE106634 1
Species: Homo sapiens
Database: Enrichr library RNAseq Automatic GEO Signatures Human
Study: GSE106634
Set type: genes differentially expressed between conditions of a GEO RNA-seq study

Up-regulated or higher (250):
AADACP1, ABCA5, ABITRAM, ACBD3, ADK, ADO, AGAP6, AIDA, AKT3, AL135787.1, ALG5, ALX3, ANAPC16, ANKRD36, ANXA7, ANXA8, AP3M1, ARCN1, ARHGAP42, ARL8B, ASAH2B, ATP1A3, ATPSCKMT, BEND4, BICD1,
BMS1P4, CALU, CCDC6, CD46, CDC16, CEP120, CEP170, CGRRF1, CH507-9B2.4, CHCHD1, CISD1, CLCN5, CLN5, CLTC, CNIH4, COL6A3, COMMD10, COPB1, CSMD1, CTSV, CYP20A1, CYP51A1, DCAF4, DCBLD2, DDHD1,
DDX50, DERL1, DGCR5, DGKE, DKK1, DLG5, DNA2, DNAJB12, DNAJB5, E2F7, ECD, EFNB2, EIF2B3, EIF4EBP2, ELOC, EMC2, ENPP2, EP400, EPHX1, EPRS1, ERCC6, EREG, ERO1A, FBN1, FER,
FERMT2, FGF23, FGFR1, FH, FHDC1, FIRRM, FLVCR1, FNIP1, FSAF1, GALNT11, GNPAT, GOLGA4, GOLGA6L4, GPAT3, GPBP1, GSTM1, HAS2, HCFC2, HERC4, HEXB, HHAT, HNRNPH3, HOMER1, HSPH1, IARS1,
IARS2, IDH2, IDI1, IGFN1, IL6ST, ITGAV, JAG1, JCAD, JMJD1C, KCNQ3, KCTD3, KDM1B, KIAA0232, KIF1B, KIFAP3, KIFBP, KLF12, L1CAM, LGALS8, LILRB3, LPGAT1, LRRC8E, LYSMD3, MAB21L3, MAN2A1,
MAPK9, MCTP1, MCU, METTL6, MFSD6, MIA3, MICU1, MOCS2, MRPS16, MT-ND4, MTDH, NAA35, NALCN, NEMF, NEMP2, NOS3, NR2F1, NRBF2, ODR4, OLA1P3, OSGIN2, PARG, PCDHA4, PCDHB16, PCDHB2,
PDLIM5, PDP1, PFKFB2, PID1, PIGF, PKIB, PLEKHH2, PLPP4, POC5, POFUT4, POLE2, POLR3A, PPA1, PPM1E, PPP2R5A, PPP3CB, PRDM2, PSMC6, PSME4, PTPN21, PTPRF, PUS10, PYROXD1, RAB1A, RAB3GAP2,
RBM34, RCOR3, REEP3, RESF1, RHOQ, RMDN1, RP1L1, RUFY2, S100P, S1PR3, SAMD8, SAR1A, SEC24A, SEPTIN10, SFT2D2, SGMS1, SGPL1, SIPA1L2, SIRT1, SLC10A7, SLC25A16, SLC30A5, SLC31A1, SLC35D1, SLC38A2,
SLC7A11, SLCO1B3, SMN2, SNX24, SOAT1, SOCS4, SOS2, SPPL2A, SREK1IP1, SRGN, SSR1, STARD4, STON2, SUCLG1, SUPV3L1, TAB3, TERF1, TIMM17A, TIMM23B, TMCO1, TMED2, TMED5, TMEM167A, TMEM97, TMOD1,
TPR, TRAM1, TSPAN14, TTC3, TTLL7, TUBGCP4, UBASH3B, UBE2D1, UBE2W, USP15, VCL, VDAC2, VPS26A, VPS35L, WHAMMP2, XPR1, YIPF5, ZCCHC9, ZFP37, ZMIZ1, ZNF239, ZNF281, ZNF468, ZNF586, ZWINT

Down-regulated or lower (250):
SSNA1 PGAM1 WBP1L C1QTNF6 ZNF511 DAB2IP TFAP4 RPL7A MRM3 AMOT PRDM11 WRAP53 PLCB2 SIGIRR SPOUT1 FZD8 CASZ1 CYFIP2 NT5C2 IFITM2 BLOC1S1 L3MBTL4 SH2D4A IFIT3 SNCG
TWNK RPLP0 PLAT CFP FSTL1 PTGES2 PLEKHG3 ILDR2 CYP2J2 SUSD2 UBAC1 ARRB2 GRK5 TP53 RPAIN MYEF2 PLEKHA6 TMEM71 TMEM256 NEO1 CRAT KCNS3 KHDRBS3 SPINT2 NFATC2
CCAR2 PXDN HPS6 TPRN GBP2 GLUL AGPAT2 PELP1 REEP6 GLRX3 LINC02693 RRS1 SULT1A3 MPDU1 RPH3AL NAA38 SHH TRUB2 PHACTR1 TRBC2 SMG6 ZDHHC16 BAG3 ELP5 PDLIM1
INPP5K DLG4 DYNC2I2 RPS20 MED11 KYAT1 DNMBP SENP3 VAMP2 RABEPK ZNF446 ENG TC2N ZG16B ADAM15 SOD3 EMP1 COQ4 MARVELD1 S100A4 GTF3C5 NLGN2 TNFSF12 APBA1 ZNF625
CDH24 NELL2 OAS1 VDAC3 IFITM3 ZNF25 EIF4EBP1 IFIT1 DEAF1 AL589743.1 LLGL1 TTLL11 NELFB RAI1 SURF2 OASL MARCHF4 AIF1L MAPKAP1 TCN2 CUEDC2 GPSM3 GRAMD1B TNFSF13 SERPINF1
KIAA0040 KAZALD1 C9orf78 MOCS1 MYH10 DENND1A GMFG HIF1AN PMPCA COPS3 PIK3AP1 NAV1 UBTD1 ACAA1 DRG2 CIZ1 SDR42E1 DNAAF3 GALNT18 PTPA TMEM11 ZNF736 RPL26 ZNF790 CRACR2B
DPH7 STK32C ZNF428 PDCD11 PARM1 URM1 MTG1 SPIN2B CCDC88C TNC EGFL7 AFAP1L2 ABL1 FAM156B YWHAE MRPL43 ZNF85 MMS19 COL27A1 CAPN5 TM2D2 CEBPD ZMYND19 PTDSS2 FPGS
SPAG7 RPL35 REXO4 ADAMTS1 RNF167 SELENOH LOXL1 SIRPA NIBAN2 SH3PXD2A RAP1GAP2 CHMP7 VPS53 CD40 ARPC5L CST1 NDUFB8 VSTM2L MYO1D HCFC1R1 CSGALNACT1 TUSC3 SH3GLB2 SLC1A3 ARHGDIB
MT1A FRAT2 NRP2 RGS10 ZDHHC6 ASB6 KCNAB2 CRTAP MIGA2 SEZ6L2 FGD6 CTDNEP1 PEBP1 SERPINB9 PYROXD2 SFR1 IGFBP2 QSOX2 SLC24A1 EPB41L4A ZNF717 BRD3 TCEAL4 ELAC2 CRABP2
CWF19L1 OGG1 SLC4A11 ZC4H2 RP11-159D12.5 CDH11 SMARCA1 IGFBP7 AFAP1L1 ITPK1 GCN1 XPNPEP1 ACTR1A UROS IRX3 TRAPPC1 CHRDL1 ECHS1 NHERF1 CDC42EP4 SMCR8 PPP2R2D PHPT1 SURF1 ISG15
